Organism: Mus musculus
Source: Enrichr library SysMyo Muscle Gene Sets
Set type: genes differentially expressed in disease samples or models against controls
Resource: http://sys-myo.rhcloud.com/

Up-regulated or higher (79):
- Col4a2 (collagen, type IV, alpha 2)
- Penk (preproenkephalin)
- Kctd9 (potassium channel tetramerisation domain containing 9)
- Timp3 (tissue inhibitor of metalloproteinase 3)
- Map1b (microtubule-associated protein 1B)
- Flcn (folliculin)
- Plxna2 (plexin A2)
- Lancl3 (LanC lantibiotic synthetase component C-like 3 (bacterial))
- Zfp280c (zinc finger protein 280C)
- Prpf39 (pre-mRNA processing factor 39)
- Map2k4 (mitogen-activated protein kinase kinase 4)
- Galnt1 (polypeptide N-acetylgalactosaminyltransferase 1)
- Chka (choline kinase alpha)
- Lrrn3 (leucine rich repeat protein 3, neuronal)
- Prss23 (serine protease 23)
- Sema3a (sema domain, immunoglobulin domain (Ig), short basic domain, secreted, (semaphorin) 3A)
- Stmn2 (stathmin-like 2)
- Nes (nestin)
- Col8a1 (collagen, type VIII, alpha 1)
- Ppm1l (protein phosphatase 1 (formerly 2C)-like)
- Id2 (inhibitor of DNA binding 2)
- Cyp1b1 (cytochrome P450, family 1, subfamily b, polypeptide 1)
- Col4a5 (collagen, type IV, alpha 5)
- Ccn2 (cellular communication network factor 2)
- Dlx2 (distal-less homeobox 2)
- Lrrc4c (leucine rich repeat containing 4C)
- Rpl15 (ribosomal protein L15)
- Pals1 (protein associated with LIN7 1, MAGUK family member)
- Slc25a24 (solute carrier family 25 (mitochondrial carrier, phosphate carrier), member 24)
- Npr3 (natriuretic peptide receptor 3)
- Ints7 (integrator complex subunit 7)
- Uspl1 (ubiquitin specific peptidase like 1)
- Dynap (dynactin associated protein)
- Mmd (monocyte to macrophage differentiation-associated)
- Gbp2 (guanylate binding protein 2)
- Togaram1 (TOG array regulator of axonemal microtubules 1)
- Lonrf1 (LON peptidase N-terminal domain and ring finger 1)
- Clk1 (CDC-like kinase 1)
- Mdm2 (MDM2 proto-oncogene)
- Myo10 (myosin X)
- Trim59 (tripartite motif-containing 59)
- Fnbp4 (formin binding protein 4)
- Atad2 (ATPase family, AAA domain containing 2)
- Ccn3 (cellular communication network factor 3)
- Gadd45g (growth arrest and DNA-damage-inducible 45 gamma)
- Fzd2 (frizzled class receptor 2)
- Zmat3 (zinc finger matrin type 3)
- Hoatz (HOATZ cilia and flagella associated protein)
- U90926 (cDNA sequence U90926)
- Ccnl1 (cyclin L1)
- Gja1 (gap junction protein, alpha 1)
- Mcfd2 (multiple coagulation factor deficiency 2)
- Naa40 (N(alpha)-acetyltransferase 40, NatD catalytic subunit)
- Sacs (sacsin)
- Sprr2h (small proline-rich protein 2H)
- Cdk8 (cyclin dependent kinase 8)
- Rfk (riboflavin kinase)
- P3h2 (prolyl 3-hydroxylase 2)
- Eif2s1 (eukaryotic translation initiation factor 2, subunit 1 alpha)
- Amotl2 (angiomotin-like 2)
- Ccn1 (cellular communication network factor 1)
- Hey1 (hairy/enhancer-of-split related with YRPW motif 1)
- Mir17hg (Mir17 host gene (non-protein coding))
- Sox11 (SRY (sex determining region Y)-box 11)
- Azin1 (antizyme inhibitor 1)
- Gm17122
- Cd109 (CD109 antigen)
- Sgk1 (serum/glucocorticoid regulated kinase 1)
- Col4a1 (collagen, type IV, alpha 1)
- Tiparp (TCDD-inducible poly(ADP-ribose) polymerase)
- Irs1 (insulin receptor substrate 1)
- Selp (selectin, platelet)
- Ptgs2 (prostaglandin-endoperoxide synthase 2)
- Flrt2 (fibronectin leucine rich transmembrane protein 2)
- Il7 (interleukin 7)
- Pkp2 (plakophilin 2)
- Optn (optineurin)
- Pkp4 (plakophilin 4)
- Rfng (RFNG O-fucosylpeptide 3-beta-N-acetylglucosaminyltransferase)

Gene set: MGS1095 Murine C2C12 myoblast Tbx15 KO v WT GSE70489
Study: GSE70489
